Androgen
Homo sapiens, PROGENy, top 500 responsive genes

Method: consensus signature learned from many pathway perturbation experiments; genes are ordered by significance

Genes that rise when the pathway is active (322):
- TMPRSS2: weight 11.49
- NKX3-1: weight 10.62
- MBOAT2: weight 10.47
- KLK2: weight 10.18
- C1orf116: weight 11.39
- SLC38A4: weight 7.36
- MTMR9: weight 6.13
- ZBTB16 (zinc finger and BTB domain containing 16): weight 10.61
- KCNN2: weight 9.47
- ADAM7: weight 3.11
- ABCC4: weight 9.37
- MYBPC1: weight 4.61
- EAF2: weight 6.94
- KLK3: weight 14.61
- OTULINL: weight 7.71
- PEX10: weight 5.75
- SNAI2: weight 19.82
- CAMKK2: weight 3.74
- BMPR1B: weight 4.63
- F5 (coagulation factor V): weight 6.09
- LIFR: weight 8.61
- MAK: weight 5.31
- GNMT: weight 5.67
- MPC2: weight 5.89
- CTNNA2: weight 3.87
- CLDN8: weight 7.83
- LRRFIP2: weight 4.14
- LPAR3: weight 5.85
- SLC15A2: weight 5.14
- ELL2: weight 6.57
- IGF1R: weight 5.01
- DNM1L: weight 4.19
- LRIG1: weight 6.63
- KCNMA1: weight 3.54
- NPPC: weight 4.05
- ELK4: weight 2.73
- MRPS18A: weight 3.92
- CBLL1 (Cbl proto-oncogene like 1): weight 5.33
- AFF3: weight 2.48
- SGK1: weight 12.82
- STK39 (serine/threonine kinase 39): weight 6.93
- PMEPA1: weight 11.00
- MALT1 (MALT1 paracaspase): weight 6.67
- CROT: weight 4.36
- PGC: weight 4.75
- STEAP4: weight 9.19
- NSMAF: weight 3.28
- MAF: weight 5.86
- DHCR24: weight 6.84
- FRK: weight 4.70
- CENPN: weight 8.49
- SORD: weight 5.78
- IQGAP2 (IQ motif containing GTPase activating protein 2): weight 5.12
- MPHOSPH9: weight 5.11
- CHRNA2: weight 3.33
- KLF15: weight 2.83
- ACSL3: weight 8.26
- TPD52: weight 4.55
- SPDEF: weight 3.75
- FZD5: weight 4.69
- CSGALNACT1: weight 6.85
- DNASE2B: weight 3.01
- PHF8: weight 1.87
- ARHGEF26: weight 5.31
- UAP1: weight 7.62
- ECI2: weight 4.27
- ADPRM: weight 4.13
- GRHL2: weight 4.30
- ENDOD1: weight 6.52
- NCAPD3: weight 8.44
- AZGP1: weight 5.82
- IGF1: weight 2.68
- PDE9A: weight 2.90
- PPP2CB: weight 2.35
- RAB3B: weight 4.39
- SEC14L2: weight 4.39
- PSMD8: weight 3.66
- UBE2J1: weight 3.76
- PAK1IP1: weight 7.69
- SELENOP (selenoprotein P): weight 6.34
- TRPM8: weight 3.84
- SCAP: weight 2.93
- MCCC2: weight 2.81
- NNMT: weight 6.09
- GREB1: weight 5.56
- ABHD2: weight 5.23
- PNLIP: weight 2.44
- MAPK6 (mitogen-activated protein kinase 6): weight 3.25
- TNFAIP8: weight 6.83
- MPZL1: weight 2.50
- ZBTB10: weight 4.66
- RAB27A: weight 4.19
- AKAP5: weight 2.37
- KLK15: weight 1.28
- TRIM36: weight 3.34
- ORC5 (origin recognition complex subunit 5): weight 3.28
- PLA2G5: weight 1.60
- CHKA: weight 3.74
- ABCC1: weight 3.45
- PPP1CB (protein phosphatase 1 catalytic subunit beta): weight 3.36
- HEBP2 (heme binding protein 2): weight 2.82
- OLA1: weight 2.34
- TENM1: weight 2.38
- INPP4B: weight 4.80
- RARB: weight 2.70
- SLC43A1: weight 4.04
- PPFIBP2: weight 2.94
- PCTP: weight 3.41
- IRS2: weight 6.85
- FECH: weight 2.57
- SOCS2: weight 4.66
- MYCBP2: weight 2.54
- SLC35F2: weight 4.54
- ATP1A1: weight 2.78
- SEC24D (SEC24 homolog D, COPII component): weight 2.96
- PTPN21: weight 2.06
- KCND2: weight 2.77
- FICD: weight 3.22
- ZNF613: weight 1.74
- PFKFB2: weight 1.89
- TIPARP: weight 8.33
- CNGB3: weight 1.08
- SLC16A6: weight 6.47
- ATMIN: weight 2.74
- SPRYD7: weight 2.28
- NEDD4L: weight 3.65
- DBI: weight 5.25
- MAP9: weight 3.22
- DNAJB9: weight 4.90
- LIN7B: weight 2.02
- PRKCH: weight 3.09
- LONRF1: weight 2.31
- NT5DC3: weight 3.01
- WNT7B: weight 2.72
- FAM110B: weight 2.69
- TUT7: weight 2.48
- HPGD: weight 7.54
- CPEB3: weight 2.41
- CARTPT: weight 1.18
- TEX2: weight 3.30
- MTOR: weight 1.59
- ACSM1: weight 1.17
- DCAF6: weight 2.66
- BBX: weight 2.97
- LCP1: weight 3.69
- SLC19A2: weight 5.28
- DEGS1: weight 5.09
- STK17B: weight 3.69
- SEC24B: weight 2.81
- ACACA: weight 2.30
- SSR1: weight 2.22
- PARVA: weight 2.05
- GNAI1: weight 3.34
- PNMA1: weight 3.46
- GCFC2: weight 3.11
- GUCY1A1: weight 2.68
- ARHGAP6 (Rho GTPase activating protein 6): weight 1.79
- APPBP2: weight 2.98
- TNFRSF10B: weight 2.90
- BCAP29: weight 2.12
- SERP1: weight 2.08
- EHF: weight 3.18
- ZNF350: weight 1.93
- CNKSR2 (connector enhancer of kinase suppressor of Ras 2): weight 1.82
- CHPT1: weight 2.71
- CYTH1: weight 2.05
- MTMR2: weight 2.14
- HSD17B11: weight 3.39
- SPOCK1: weight 4.07
- PRR15L: weight 3.81
- GMPPA: weight 1.81
- ANKH: weight 2.87
- WDR44: weight 1.66
- MAP7D1: weight 2.54
- ERP44: weight 1.28
- KDELR2: weight 2.31
- LYVE1: weight 5.51
- KLF5: weight 5.16
- ERN1: weight 2.63
- NDRG1: weight 10.62
- ATP11B: weight 1.83
- CREB3L2 (cAMP responsive element binding protein 3 like 2): weight 2.19
- HERPUD1: weight 3.35
- NAT1: weight 4.37
- SRP19: weight 2.68
- SYNJ1: weight 2.08
- GHR: weight 4.78
- HIPK2: weight 2.87
- TAOK3: weight 2.08
- BMPR1A: weight 2.37
- PRKCA: weight 2.05
- ZFHX3 (zinc finger homeobox 3): weight 1.59
- NPC1 (NPC intracellular cholesterol transporter 1): weight 2.17
- PRDX6: weight 2.22
- IL1R1: weight 3.40
- EPB41L4B: weight 1.35
- GORASP2: weight 1.93
- TMEM47: weight 3.59
- CDC42EP3: weight 4.80
- ERGIC2 (ERGIC and golgi 2): weight 1.84
- SC5D: weight 2.38
- SAP30: weight 1.92
- REPS2: weight 2.45
- RREB1: weight 0.91
- LRCH1: weight 1.95
- THRB (thyroid hormone receptor beta): weight 2.05
- SMPD2: weight 2.01
- CLGN: weight 3.63
- PGM3: weight 2.42
- ACAD8: weight 3.03
- NKX3-2: weight 1.76
- SASH1: weight 3.67
- IFT57: weight 1.95
- KCTD3: weight 2.75
- PTRH2: weight 2.58
- PPFIBP1: weight 1.79
- SLCO2A1: weight 5.02
- CYP11A1: weight 1.36
- MNMIP1 (manchette microtubule inner protein 1): weight 1.60
- SH3BGRL: weight 2.98
- CMC2: weight 3.92
- NFKBIA: weight 5.74
- GLRX2: weight 3.39
- RLN1: weight 1.56
- TMEM39A (transmembrane protein 39A): weight 1.56
- VCL: weight 2.29
- RNF2: weight 1.27
- ELOVL2: weight 3.26
- ATXN2: weight 1.70
- UBE2E1: weight 1.67
- ALDH1A3: weight 4.43
- UBE2D1: weight 1.91
- CNTNAP2: weight 1.26
- SPATA2: weight 1.51
- FADS2: weight 2.07
- NFIB: weight 2.30
- LAT2: weight 1.31
- GOLGA5: weight 2.10
- CRISP3: weight 2.20
- ADRA2A: weight 2.15
- FRYL: weight 1.95
- EDEM3: weight 3.21
- SSR3: weight 2.74
- LAMC1: weight 2.47
- GBF1 (golgi brefeldin A resistant guanine nucleotide exchange factor 1): weight 1.54
- STYK1 (STY kinase 1): weight 2.16
- ARHGAP1: weight 1.11
- SLC25A37: weight 2.28
- USO1: weight 1.92
- OSBP: weight 1.17
- DSC1: weight 1.82
- EXTL2: weight 2.64
- FKBP11: weight 2.01
- SPCS3: weight 2.37
- PIK3C2A: weight 1.77
- NANS: weight 1.75
- DYM: weight 1.40
- ZNF532: weight 2.27
- RNF14 (ring finger protein 14): weight 1.84
- WDR41: weight 1.30
- ABI3BP: weight 2.82
- KLHL36: weight 1.35
- MEAF6: weight 1.53
- CAB39L (calcium binding protein 39 like): weight 1.82
- DLG2: weight 1.22
- HUS1: weight 1.29
- KLHL29: weight 1.01
- POLR1F: weight 2.05
- DERL1: weight 1.29
- RNF41: weight 1.67
- ANGPT2: weight 2.11
- ZNF652: weight 2.91
- ZNF589: weight 1.27
- SEC24A (SEC24 homolog A, COPII component): weight 2.51
- TRIM33: weight 1.59
- MAOA: weight 3.43
- NSDHL: weight 2.17
- MOGAT2: weight 0.87
- SSR2: weight 1.69
- ADPGK: weight 1.32
- CD2AP (CD2 associated protein): weight 1.62
- CAP2: weight 2.12
- PDS5B: weight 1.25
- MICAL2: weight 2.40
- OSBPL8: weight 2.05
- TBC1D4: weight 3.09
- ITGAV: weight 2.94
- CSNK1G3: weight 1.47
- FBXW2: weight 1.17
- DNAJC10: weight 1.96
- TBC1D8: weight 3.76
- BBS4: weight 1.89
- ZBTB1: weight 1.95
- ABITRAM: weight 1.56
- LIMCH1: weight 2.61
- CALU: weight 2.27
- WWP1: weight 2.35
- TXLNGY: weight 1.05
- COPB1: weight 1.37
- MCPH1: weight 1.02
- IL20RA (interleukin 20 receptor subunit alpha): weight 1.26
- PCNX2: weight 1.07
- ZFYVE16 (zinc finger FYVE-type containing 16): weight 1.68
- PIGH: weight 1.60
- FDFT1: weight 2.53
- KMT5A: weight 1.81
- FAM107A: weight 0.97
- TRIM24: weight 1.08
- THUMPD1: weight 1.84
- MARCHF5: weight 1.59
- CCNK: weight 1.37
- TEK: weight 0.98
- DPP4: weight 2.01
- FASN: weight 1.87
- ACADL: weight 0.88
- HMGCR: weight 3.84
- CDC42BPA: weight 1.10
- TG: weight 1.01
- NTAQ1: weight 2.02
- CRYM: weight 1.52
- TMED10: weight 1.57
- SSX2IP: weight 1.74

Genes that fall when the pathway is active (178):
- OPRK1: weight -5.63
- SI: weight -5.80
- LRRC31: weight -5.18
- SLITRK3: weight -3.32
- CDK8: weight -4.29
- GPR63: weight -3.23
- TLL1: weight -2.46
- HOXC13: weight -3.63
- CTBP1 (C-terminal binding protein 1): weight -2.89
- GRIK1 (glutamate ionotropic receptor kainate type subunit 1): weight -1.65
- ACP3: weight -3.01
- TSPAN3: weight -3.05
- SYTL2: weight -5.39
- MYNN: weight -2.92
- FUT8: weight -4.41
- MANEA: weight -4.00
- GCG: weight -2.17
- TMEM38B: weight -4.13
- KALRN: weight -1.19
- COLEC12 (collectin subfamily member 12): weight -3.88
- DENND1B: weight -3.52
- TRIM45: weight -2.48
- GRB10: weight -4.89
- SNRK (SNF related kinase): weight -2.29
- SAYSD1: weight -1.61
- BARD1: weight -4.81
- GALNT10: weight -2.97
- CREBZF: weight -1.84
- MAN1A1 (mannosidase alpha class 1A member 1): weight -6.21
- ST6GALNAC5: weight -2.40
- PITX1: weight -2.68
- MYRIP: weight -3.02
- MAPRE2: weight -1.92
- TULP4: weight -3.19
- TRPS1: weight -3.76
- EFCAB11 (EF-hand calcium binding domain 11): weight -1.69
- ZBTB43: weight -3.15
- INSL5: weight -1.38
- MID1: weight -3.30
- INTS8: weight -2.77
- DIO1: weight -3.06
- AMIGO2 (adhesion molecule with Ig like domain 2): weight -8.63
- TAPT1: weight -1.42
- TGM3: weight -1.80
- ZBBX: weight -1.67
- EFHC2: weight -1.71
- ABCG2: weight -4.02
- APOF: weight -1.31
- SPTLC3: weight -2.81
- LTN1: weight -2.45
- SLC12A6 (solute carrier family 12 member 6): weight -2.69
- CNGA1: weight -1.62
- BMERB1: weight -2.09
- MYLK: weight -3.09
- FZD3: weight -2.98
- MICU1: weight -2.34
- SERPINI1 (serpin family I member 1): weight -3.50
- LUZP2: weight -1.73
- HOXB13: weight -2.20
- ADGRV1: weight -1.04
- BCHE: weight -3.77
- PTBP2: weight -2.02
- RALB (RAS like proto-oncogene B): weight -2.71
- DGKH: weight -1.99
- RNF43: weight -2.71
- CCDC93: weight -1.70
- RBFOX2: weight -1.41
- ADAM22: weight -1.03
- PKP4: weight -2.05
- LPCAT4: weight -1.82
- PLPPR1: weight -1.46
- NOVA1: weight -1.27
- DDX42: weight -1.80
- ABCG1: weight -2.79
- GPER1: weight -2.07
- PDSS2: weight -0.98
- GASK1B: weight -5.30
- MYH10: weight -2.60
- PLPP2: weight -2.17
- SLC20A2: weight -2.32
- COBL: weight -2.29
- PAK1: weight -1.94
- NDUFV1: weight -1.30
- RNFT2: weight -1.87
- TSPAN5: weight -2.38
- SEMA6A: weight -2.61
- CAMK1D: weight -1.85
- SLC44A1: weight -2.28
- STK3: weight -1.75
- PTPRR: weight -3.50
- UQCC1: weight -1.39
- PKNOX2: weight -1.33
- ABCA12: weight -3.34
- MANBA: weight -3.14
- MYT1: weight -0.85
- COL5A2: weight -3.26
- SLC5A1: weight -1.12
- PATZ1: weight -1.32
- MCTP1: weight -2.84
- MACIR: weight -3.25
- GARNL3: weight -0.89
- RNF34: weight -1.68
- HSPA1L (heat shock protein family A (Hsp70) member 1 like): weight -1.26
- OSR2 (odd-skipped related transciption factor 2): weight -4.57
- HTATSF1: weight -1.79
- ABCA1: weight -2.18
- MTREX: weight -1.62
- POU2F3: weight -1.20
- ST3GAL1: weight -3.07
- RADX: weight -1.30
- RAP1B: weight -2.17
- DMRT1: weight -1.22
- COQ7: weight -1.35
- PRPF6: weight -1.64
- KIF5B: weight -2.03
- PIK3R3: weight -2.80
- AFG3L2: weight -1.29
- MECOM: weight -1.08
- GLE1 (GLE1 RNA export mediator): weight -1.06
- OSGEP: weight -1.28
- SART3: weight -1.37
- ANP32E: weight -2.97
- DNAAF11: weight -1.34
- CAND1: weight -1.19
- SCYL3: weight -2.23
- LGALS8: weight -1.91
- ENC1: weight -4.19
- SWAP70 (switching B cell complex subunit SWAP70): weight -1.83
- WLS: weight -2.96
- ATP2B1: weight -3.86
- NEK1: weight -1.54
- HNRNPH1: weight -1.57
- REEP1: weight -2.64
- PELI2: weight -1.73
- COQ6: weight -1.29
- ADGRB2 (adhesion G protein-coupled receptor B2): weight -1.37
- EXTL3: weight -1.13
- LASP1: weight -2.19
- FLOT2: weight -1.53
- NCBP2: weight -1.43
- ATP8A1: weight -1.67
- RGS10: weight -1.67
- FFAR2: weight -2.38
- HFE: weight -1.04
- EVC: weight -0.92
- REXO2: weight -1.79
- PLA2G2A: weight -2.63
- TMEM131L: weight -2.01
- TDP1: weight -1.56
- M6PR: weight -1.94
- BAMBI (BMP and activin membrane bound inhibitor): weight -5.31
- TMEM106C (transmembrane protein 106C): weight -2.07
- KCNS3: weight -2.81
- KCNJ3: weight -1.18
- C1orf115: weight -1.54
- SRGAP3: weight -1.03
- HERC1 (HECT and RLD domain containing E3 ubiquitin protein ligase family member 1): weight -1.28
- RGS17: weight -2.46
- RAP2B: weight -1.94
- BAZ1B (bromodomain adjacent to zinc finger domain 1B): weight -0.98
- CTC1: weight -1.00
- MAGI1: weight -0.85
- HDAC1: weight -1.82
- NET1: weight -3.03
- TMEM132A: weight -1.20
- DEPTOR: weight -2.71
- TSPAN15: weight -1.89
- KDM5A: weight -1.51
- ATP6V1H: weight -1.09
- DCTN1: weight -1.27
- TSPAN9: weight -0.93
- SPINT2: weight -1.57
- TNFRSF21: weight -4.10
- NAB1: weight -1.78
- EHMT2: weight -1.02
- NONO: weight -1.41
- HNRNPM: weight -1.27
- R3HCC1L: weight -1.24
